Organism: Homo sapiens
Source: Harmonizome dataset LINCS L1000 CMAP Signatures of Differentially Expressed Genes for Small Molecules
Set type: small molecule perturbation
Association: gene-small molecule associations by differential expression of gene following small molecule perturbation
Measurement: gene expression by L1000 assay

Increased expression (56):
1060P11.3, ADGRG6, AMIGO2, AMOTL2, ATP9A, CD55, CRIM1, DAB2, DKK3, DUSP6, DYNLT3, EMP1, ERBB4, FEZ2, GADD45B, GATA3, GRN, HEY1, HLA-E, IGF2BP2, INSR, ITGB5, KCNJ2, KDM5D, KRT18,
KRT19, LAMA2, LAMA3, LDOC1, LGALS3, LXN, MAN1C1, MET, MMP7, MYO6, NPTX2, PBXIP1, PDCD4, PDGFD, POLD4, PRSS23, RAB13, RHOBTB3, RNF128, SELENOP, SYT1, TBX3, TENT5A, TFPI, TIMP3,
TM4SF1, TNS3, TSPAN13, TXNIP, VAMP2, VAMP8

Decreased expression (21):
KRT16, SLC27A2, S100A9, SCD, PAICS, RRM2, MAPKAPK3, LTF, CHORDC1, ARPP19, SLC43A3, SPON1, PSMG1, LRIG1, STEAP1, FABP5, BNIP3, SMC1A, HSPH1, AKR1B10, XIST

Set: BRD-A25736793_everolimus_PC3_24_h_3.33_um
